Gene set: CPC006 SW620 6H-itraconazole-10.0
Species: Homo sapiens
Database: Enrichr library LINCS L1000 Chem Pert
Set type: genes differentially expressed after treatment with a drug or compound
Resource: https://clue.io/

Up-regulated or higher (52):
- ACAT2 (acetyl-CoA acetyltransferase 2)
- ACTG1 (actin gamma 1)
- ADAM17 (ADAM metallopeptidase domain 17)
- ARID4B (AT-rich interaction domain 4B)
- ATP2A3 (ATPase sarcoplasmic/endoplasmic reticulum Ca2+ transporting 3)
- ATP6V0A1 (ATPase H+ transporting V0 subunit a1)
- ATP6V0E1 (ATPase H+ transporting V0 subunit e1)
- BAP1 (BRCA1 associated deubiquitinase 1)
- C6orf62 (chromosome 6 open reading frame 62)
- CCR9 (C-C motif chemokine receptor 9)
- CDH3 (cadherin 3)
- CEP170 (centrosomal protein 170)
- CMPK1 (cytidine/uridine monophosphate kinase 1)
- CPNE3 (copine 3)
- CREBBP (CREB binding lysine acetyltransferase)
- CREBZF (CREB/ATF bZIP transcription factor)
- CYLD (CYLD lysine 63 deubiquitinase)
- CYP2R1 (cytochrome P450 family 2 subfamily R member 1)
- DOCK6 (dedicator of cytokinesis 6)
- DSG2 (desmoglein 2)
- GCAT (glycine C-acetyltransferase)
- HTR5A (5-hydroxytryptamine receptor 5A)
- HUS1 (HUS1 checkpoint clamp component)
- IDH3A (isocitrate dehydrogenase (NAD(+)) 3 catalytic subunit alpha)
- IFT74 (intraflagellar transport 74)
- IPO9 (importin 9)
- JPT2 (Jupiter microtubule associated homolog 2)
- MRPS16 (mitochondrial ribosomal protein S16)
- MYO1F (myosin IF)
- NCR1 (natural cytotoxicity triggering receptor 1)
- NOTCH1 (notch receptor 1)
- NRSN2 (neurensin 2)
- NRTN (neurturin)
- OPLAH (5-oxoprolinase, ATP-hydrolysing)
- P2RY14 (purinergic receptor P2Y14)
- PIGH (phosphatidylinositol glycan anchor biosynthesis class H)
- PIN1 (peptidylprolyl cis/trans isomerase, NIMA-interacting 1)
- PPP2R5D (protein phosphatase 2 regulatory subunit B'delta)
- PWP1 (PWP1 homolog, endonuclein)
- RAI14 (retinoic acid induced 14)
- RBCK1 (RANBP2-type and C3HC4-type zinc finger containing 1)
- RBM48 (RNA binding motif protein 48)
- RETREG2 (reticulophagy regulator family member 2)
- STK38 (serine/threonine kinase 38)
- TEX41 (testis expressed 41)
- TLE6 (TLE family member 6, subcortical maternal complex member)
- TM4SF1 (transmembrane 4 L six family member 1)
- TNFAIP8 (TNF alpha induced protein 8)
- TSPAN6 (tetraspanin 6)
- XK (X-linked Kx blood group antigen, Kell and VPS13A binding protein)
- ZNF174 (zinc finger protein 174)
- ZNF329 (zinc finger protein 329)

Down-regulated or lower (15):
BPESC1 HBB RETREG2 ZNF821 KNG1 ENPP1 STX1A HAX1 IL13RA1 ABCF3 CLDN7 CEP97 FGA BTBD8 ARHGAP35
